Elagolix sodium_A-427
Homo sapiens, Harmonizome dataset Tahoe Therapeutics Tahoe 100M Perturbation Atlas

Elagolix sodium perturbation in A-427 cell line (Tahoe Therapeutics)

Set type: drug perturbation
Association: gene-drug perturbation associations by differential expression of gene following drug perturbation
Measurement: gene expression by RNA-seq

Increased expression (100):
- SLC2A3 (solute carrier family 2 member 3)
- CCN2 (cellular communication network factor 2)
- EIF4G1 (eukaryotic translation initiation factor 4 gamma 1)
- BIRC6 (baculoviral IAP repeat containing 6)
- PRRC2A (proline rich coiled-coil 2A)
- SRRM2 (serine/arginine repetitive matrix 2)
- CCDC88A (coiled-coil and HOOK domain protein 88A)
- PFN1 (profilin 1)
- EEF2 (eukaryotic translation elongation factor 2)
- PLK2 (polo like kinase 2)
- PRKCI (protein kinase C iota)
- CENPF (centromere protein F)
- PABPC1 (poly(A) binding protein cytoplasmic 1)
- EDN1 (endothelin 1)
- TPM3 (tropomyosin 3)
- RPL3 (ribosomal protein L3)
- KTN1 (kinectin 1)
- AP2M1 (adaptor related protein complex 2 subunit mu 1)
- BAZ2A (bromodomain adjacent to zinc finger domain 2A)
- CCNL1 (cyclin L1)
- EIF4H (eukaryotic translation initiation factor 4H)
- TPI1 (triosephosphate isomerase 1)
- RTN4 (reticulon 4)
- CRISPLD1 (cysteine rich secretory protein LCCL domain containing 1)
- PRRC2C (proline rich coiled-coil 2C)
- WDR43 (WD repeat domain 43)
- ERBB4 (erb-b2 receptor tyrosine kinase 4)
- AKAP9 (A-kinase anchoring protein 9)
- XPO1 (exportin 1)
- PTPN12 (protein tyrosine phosphatase non-receptor type 12)
- KIF5B (kinesin family member 5B)
- PCM1 (pericentriolar material 1)
- PPP2R2A (protein phosphatase 2 regulatory subunit Balpha)
- SNCA (synuclein alpha)
- HLTF (helicase like transcription factor)
- LOC112694756 (uncharaterized LOC112694756)
- TMBIM6 (transmembrane BAX inhibitor motif containing 6)
- CRIM1 (cysteine rich transmembrane BMP regulator 1)
- NCOR2 (nuclear receptor corepressor 2)
- ZNF292 (zinc finger protein 292)
- CEP70 (centrosomal protein 70)
- DST (dystonin)
- TSC22D2 (TSC22 domain family member 2)
- EZR (ezrin)
- PLEC (plectin)
- UBA6 (ubiquitin like modifier activating enzyme 6)
- DDIT3 (DNA damage inducible transcript 3)
- GABARAPL1 (GABA type A receptor associated protein like 1)
- RAB6A (RAB6A, member RAS oncogene family)
- PNN (pinin, desmosome associated protein)
- RNF145 (ring finger protein 145)
- KMT2C (lysine methyltransferase 2C)
- PTBP3 (polypyrimidine tract binding protein 3)
- SLC25A6 (solute carrier family 25 member 6)
- BCLAF1 (BCL2 associated transcription factor 1)
- FASN (fatty acid synthase)
- RPL35A (ribosomal protein L35a)
- SON (SON DNA and RNA binding protein)
- ERBIN (erbb2 interacting protein)
- PICALM (phosphatidylinositol binding clathrin assembly protein)
- NCEH1 (neutral cholesterol ester hydrolase 1)
- MSN (moesin)
- RNPS1 (RNA binding protein with serine rich domain 1)
- HMGA1 (high mobility group AT-hook 1)
- GJA1 (gap junction protein alpha 1)
- FLNA (filamin A)
- SF3B1 (splicing factor 3b subunit 1)
- CEP250 (centrosomal protein 250)
- NR5A2 (nuclear receptor subfamily 5 group A member 2)
- UAP1 (UDP-N-acetylglucosamine pyrophosphorylase 1)
- PPP4R1 (protein phosphatase 4 regulatory subunit 1)
- PPID (peptidylprolyl isomerase D)
- TGM2 (transglutaminase 2)
- MBD6 (methyl-CpG binding domain protein 6)
- YBX3 (Y-box binding protein 3)
- GOLPH3 (golgi phosphoprotein 3)
- CHD1 (chromodomain helicase DNA binding protein 1)
- PTEN (phosphatase and tensin homolog)
- TSPAN5 (tetraspanin 5)
- BNIP3L (BCL2 interacting protein 3 like)
- AKAP12 (A-kinase anchoring protein 12)
- REPS1 (RALBP1 associated Eps domain containing 1)
- PPDPF (pancreatic progenitor cell differentiation and proliferation factor)
- MLLT10 (MLLT10 histone lysine methyltransferase DOT1L cofactor)
- SMARCC2 (SWI/SNF related BAF chromatin remodeling complex subunit C2)
- LUC7L3 (LUC7 like 3 pre-mRNA splicing factor)
- HLA-A (major histocompatibility complex, class I, A)
- NCOR1 (nuclear receptor corepressor 1)
- THOC2 (THO complex subunit 2)
- YTHDC1 (YTH N6-methyladenosine RNA binding protein C1)
- BIRC3 (baculoviral IAP repeat containing 3)
- SIRT1 (sirtuin 1)
- CARD16 (caspase recruitment domain family member 16)
- KIF18B (kinesin family member 18B)
- PLEKHA5 (pleckstrin homology domain containing A5)
- HUWE1 (HECT, UBA and WWE domain containing E3 ubiquitin protein ligase 1)
- TRA2A (transformer 2 alpha homolog)
- KIF1B (kinesin family member 1B)
- CLDND1 (claudin domain containing 1)
- YBX1 (Y-box binding protein 1)

Decreased expression (100):
GAPDH, SEMA3A, VIM, HMGA2, PDE4D, NLGN1, TMSB10, ASPH, MMP12, YAP1, HSP90B1, RPS27A, SCD, PTMA, UBC, TAS2R14, ROBO2, PCDH7, NPM1, DCBLD2, EHBP1, PITPNC1, SEMA3C, NHSL1, IMMP2L,
ZNF804A, NAP1L1, TFPI, CANX, BCHE, AHNAK, STARD4, HSPA5, TPT1, GNB1, JMJD1C, INTS6, CUBN, PPP6R3, VTI1A, TBL1XR1, ADIPOR2, LRRTM4, IFIH1, MTAP, RPL23, RAB7A, ERC1, RPS24, PCDH9,
ITGB1, LRPPRC, SPDYA, ANXA1, RIMS2, ZSWIM6, RAB10, RRM2, MYL12A, MSRB3, HSP90AB1, RPS8, VMP1, DNAH14, TM4SF1, PTGES3, AP3B1, STAU1, CUX1, ACTG1, HDAC9, VCL, ERRFI1, DLC1, MACF1,
RPLP0, S100A10, ANKS1B, MDM2, KDM3A, RPS15, ZNF217, ENO1, CALR, EIF1, MYPN, ADGRG6, CTNNA1, COMMD10, DENND5A, USP53, LRRC23, ANKRD12, MYL6, RPLP2, PDGFC, RPL26, MYL12B, PRH1, ARB2A
